# Genes Up-Regulated In Expression In HSALR 20B Myotonic Dystrophy Mice Treated With ASO 190401 Vs Untreated HSALR 20B Mice GSE38962

Organism: Mus musculus
Source: Enrichr library HDSigDB Mouse 2021
Set type: gene signatures collected for Huntington's disease research
Resource: https://www.hdinhd.org/

Genes (350):
Hpcal1, Ano7, Gtf2f1, Herc2, Selenbp1, Sh3rf2, Naa16, Tacr3, Aldh1l2, Ktn1, Aldoc, Lrtm1, Phkb, Epha6, Gtf2ird1, Nudt4, Rnf168, Csnk1d, Flrt3, Klhl25, Hsp90aa1, Tpd52l1, Tyw1, Hadh, Kcnk2,
Scube3, Anapc16, Adora2b, Cep44, Rhou, Entpd7, Fkbp3, Slc41a3, Adar, Suclg1, Ociad2, Phex, Reep6, Ogn, Sh3kbp1, Asf1a, Cenps, Gstm7, B4galt7, Sgtb, Ctr9, Insyn2b, Rnf41, Prkab2, Sft2d2,
Zw10, Rxfp1, Ankrd12, Ndrg3, Nudt2, Glul, Yipf6, Rbm47, Septin6, Sar1b, Nudt10, Itgae, Gpr37l1, Mtap, Oard1, Lta4h, Pbdc1, Rnmt, Hdac10, Ovgp1, Mmp9, Gsta13, Nipbl, Nlrc3, Alg14,
Tcea3, Fancl, Cbfb, Slc7a6os, Grk2, Stxbp4, Pde6a, Stk32b, Arsj, Tlcd4, Mzt1, Samm50, Slc25a4, Jade1, Gnl2, Slc25a12, Emb, Surf6, Ppie, Taf12, Nova2, Slc2a6, Arl3, Ppp1r3c, Slc35g3,
Megf10, Gdap1, Serbp1, Zscan2, Adgrg4, Hnrnpa1, Mvb12b, Zbtb38, Mkks, Aif1l, Dagla, Orc3, Lpin1, Tmem41b, Etfbkmt, Ccl19, Crhr2, Acox1, Rhbdd1, Calm3, Atl2, Acot7, Psmc6, C2cd2, Ddb2,
Wdr70, Cntfr, Galnt9, Cdnf, Tmem131, Gstp1, Tonsl, Kng2, Ltk, Ocrl, Ifna14, Gpnmb, Ccl8, Wdr77, Ank1, Tgfbr1, Klhl17, Leprotl1, Rab3ip, Fhod1, Eva1a, Faf2, Cox11, Khk, Xrcc2,
Btbd9, Whamm, Pclo, Denr, Nup107, Pou2f2, Ak4, S1pr2, Tbata, Med20, Cspp1, Utp6, Hexim1, Polh, Il2rb, Kcnab1, Dhrs9, Trpv2, Timm23, Tpst2, Tnfaip8l2, Rasgrf1, Txlna, Samd9l, Brcc3,
Fpgs, Rccd1, Dcun1d2, Ifit2, Sec22c, Fam78a, Mrtfb, Pnck, Fnbp4, Kcne2, Cuzd1, Mipep, Gpx3, Kremen2, Nme4, Rmdn1, Pld2, Gorasp1, Pdyn, Dhdh, Fundc1, Zhx1, Kcnab2, F2rl3, Slc16a8,
Hnrnph1, Arfrp1, Slc35h1, Osgin1, Septin12, Smyd3, Dut, Exd1, Mmp3, Gstm2, Igfbp5, Mapda, Pomt1, Reep1, Cdk17, Rad1, Defa31, Rhoq, Timm21, Trip6, Fam162a, Gpr180, Arsb, Smad3, Phka1,
Srsf7, Top1, Nckipsd, Arhgef10l, Mbtps2, Lgals8, Rpa2, Apip, Plcd4, Zdhhc3, Nr2e1, Mogs, Mlxipl, Jarid2, Sdf4, Chmp3, Ube2b, Csf3r, Fry, Dhx15, Ass1, Bmp4, Cobl, Ergic2, Abhd8,
P2ry2, Elmo3, Nudt6, Cat, Rapgef6, Nae1, Wdr18, Dlat, Rev1, Clcn1, Vipr2, Cnot4, Ube2q1, Ghr, Vamp1, Slc28a1, Ifit3, Txlnb, G6pc2, Cyp20a1, Pvr, Rgmb, Reep5, Ripk2, Sorl1,
Terf2, Rdx, Coro7, Slc19a1, Twnk, Setd3, Mmp28, Mbp, Dnase1l1, Zfp82, Il20rb, Nop2, Ate1, Nit2, Meak7, Snrnp27, Lrrc24, Taf5, Pafah1b1, Aff4, Nms, Usp18, St7l, Ndfip2, Gpatch11,
Tbrg1, Psip1, Eloc, Ppip5k2, Vamp7, Swt1, Akt2, Sun5, Commd2, Wnt4, Rcor2, Shprh, Bet1, Arfgap2, Treh, Hnrnpm, Asns, Sort1, Lgals3bp, Syngr1, Aif1, Kdm8, Serinc2, Alg2, Nap1l1,
Thumpd3, Gadd45a, Tafa3, Whr1, Nde1, Tnfrsf4, Plekhb1, Hid1, Crbn, Crcp, Acadsb, Celf2, Rab6a, Ndufaf5, Gbp2b, Gcnt7, Gmcl1, Dnai1, Gpn3, Pcsk1n, Vrk1, Rasgef1b, Gcsh, Dnajb2, Col24a1

Study: GSE38962
